Organism: Homo sapiens
Source: Enrichr library LINCS L1000 Chem Pert
Set type: genes differentially expressed after treatment with a drug or compound
Resource: https://clue.io/

Up-regulated or higher (54):
- ABCC3 (ATP binding cassette subfamily C member 3)
- ACOX1 (acyl-CoA oxidase 1)
- ANKRA2 (ankyrin repeat family A member 2)
- AOX1 (aldehyde oxidase 1)
- APBA1 (amyloid beta precursor protein binding family A member 1)
- APEH (acylaminoacyl-peptide hydrolase)
- APMAP (adipocyte plasma membrane associated protein)
- APOE (apolipoprotein E)
- ARHGAP35 (Rho GTPase activating protein 35)
- ARIH1 (ariadne RBR E3 ubiquitin protein ligase 1)
- ATP5MJ (ATP synthase membrane subunit j)
- ATP6V0A1 (ATPase H+ transporting V0 subunit a1)
- ATP6V0A2 (ATPase H+ transporting V0 subunit a2)
- ATXN2L (ataxin 2 like)
- CAPN6 (calpain 6)
- CCDC144A (coiled-coil domain containing 144A)
- CEP72 (centrosomal protein 72)
- CRH (corticotropin releasing hormone)
- DAG1 (dystroglycan 1)
- DNAH3 (dynein axonemal heavy chain 3)
- DPT (dermatopontin)
- DST (dystonin)
- EDA (ectodysplasin A)
- ELK1 (ETS transcription factor ELK1)
- ELP4 (elongator acetyltransferase complex subunit 4)
- ERBB3 (erb-b2 receptor tyrosine kinase 3)
- ETAA1 (ETAA1 activator of ATR kinase)
- FRMPD1 (FERM and PDZ domain containing 1)
- FRS2 (fibroblast growth factor receptor substrate 2)
- GBE1 (1,4-alpha-glucan branching enzyme 1)
- GCLC (glutamate-cysteine ligase catalytic subunit)
- GNRHR (gonadotropin releasing hormone receptor)
- GTF2E2 (general transcription factor IIE subunit 2)
- GYG2 (glycogenin 2)
- HNRNPH2 (heterogeneous nuclear ribonucleoprotein H2)
- IL13RA1 (interleukin 13 receptor subunit alpha 1)
- IREB2 (iron responsive element binding protein 2)
- ITIH3 (inter-alpha-trypsin inhibitor heavy chain 3)
- KAZN (kazrin, periplakin interacting protein)
- KRT10 (keratin 10)
- LIMCH1 (LIM and calponin homology domains 1)
- P4HTM (prolyl 4-hydroxylase, transmembrane)
- PIK3R3 (phosphoinositide-3-kinase regulatory subunit 3)
- PLS1 (plastin 1)
- PTPRF (protein tyrosine phosphatase receptor type F)
- RANBP3 (RAN binding protein 3)
- RETREG2 (reticulophagy regulator family member 2)
- TAF7L (TATA-box binding protein associated factor 7 like)
- TDRD3 (tudor domain containing 3)
- TEDC2 (tubulin epsilon and delta complex 2)
- TMEM230 (transmembrane protein 230)
- USP22 (ubiquitin specific peptidase 22)
- XK (X-linked Kx blood group antigen, Kell and VPS13A binding protein)
- ZNHIT2 (zinc finger HIT-type containing 2)

Down-regulated or lower (52):
MYL9, CCL5, CPOX, FDFT1, XBP1, ERAP1, LAMB4, TNPO2, DNAJC4, IGFBP1, RFX5, CENPM, BAHCC1, FAM120A, SLC25A16, HFE, SMYD3, CUL9, KNG1, ANAPC5, GNPDA1, ABCD3, RECK, DMAC2L, ERLIN1,
TUBB6, PHKB, L1CAM, PRR15L, DTL, NIPSNAP2, ARHGAP25, PRB1, IGFBP2, EHMT1, B3GALT1, ASGR1, PDIA6, CDHR1, TMEM258, NUSAP1, BIRC3, GHITM, MTCL1, RAC2, SH3BP5, KCTD5, CDKN1C, ALX3, KRT5,
JMJD6, TOX4

Gene list: CPC014 A549 6H-a2478-10.0
